# BRD-A19248578_L5288-1MG_A549_24.0_h_10.0_um

Organism: Homo sapiens
Source: Harmonizome dataset LINCS L1000 CMAP Signatures of Differentially Expressed Genes for Small Molecules
Set type: small molecule perturbation
Association: gene-small molecule associations by differential expression of gene following small molecule perturbation
Measurement: gene expression by L1000 assay

Increased expression (69):
1060P11.3, ABCC3, AGR2, APOD, AREG, ATP9A, BASP1, CA12, CCL18, CDH17, CEACAM6, CES1, CFB, CHST11, CPM, CTSA, CTSB, DUSP4, ENO2, ERBB2, ETV5, FHOD3, FOXO4, FZD5, GPX2,
GPX3, GRN, HEXB, IFITM1, IGFBP6, IRS2, ITGB5, KLF5, LAMA3, LGR5, LPGAT1, MFSD1, MICAL1, MLPH, MTMR11, NRIP1, OLFM4, PLCB4, PLPP3, PTGS2, QPCT, RAB31, RABAC1, RAP1GAP, RARRES1,
RHOQ, SFRP1, SLC22A5, SLC26A2, SLC46A3, SLC67A1, SPINT2, SPOCK1, TFF1, TGM2, TIPARP, TNS1, TSKU, TXNIP, UCHL1, VAT1, WDTC1, XBP1, ZNF91

Decreased expression (70):
- ASNS (asparagine synthetase (glutamine-hydrolyzing))
- ATAD2 (ATPase family AAA domain containing 2)
- BIRC5 (baculoviral IAP repeat containing 5)
- BUB1 (BUB1 mitotic checkpoint serine/threonine kinase)
- CCNB2 (cyclin B2)
- CCT2 (chaperonin containing TCP1 subunit 2)
- CDC20 (cell division cycle 20)
- CDC25A (cell division cycle 25A)
- CDC45 (cell division cycle 45)
- CDC6 (cell division cycle 6)
- CDCA8 (cell division cycle associated 8)
- CDK1 (cyclin dependent kinase 1)
- CDKN3 (cyclin dependent kinase inhibitor 3)
- CENPN (centromere protein N)
- CENPU (centromere protein U)
- CEP15 (centrosomal protein 15)
- CHAC1 (ChaC glutathione specific gamma-glutamylcyclotransferase 1)
- CKS1B (CDC28 protein kinase regulatory subunit 1B)
- CKS2 (CDC28 protein kinase regulatory subunit 2)
- COL3A1 (collagen type III alpha 1 chain)
- COMMD8 (COMM domain containing 8)
- CPE (carboxypeptidase E)
- CSRP2 (cysteine and glycine rich protein 2)
- CXCL14 (C-X-C motif chemokine ligand 14)
- DLGAP5 (DLG associated protein 5)
- DSCC1 (DNA replication and sister chromatid cohesion 1)
- DTL (denticleless E3 ubiquitin protein ligase adapter)
- E2F8 (E2F transcription factor 8)
- FANCI (FA complementation group I)
- GEMIN2 (gem nuclear organelle associated protein 2)
- GINS2 (GINS complex subunit 2)
- HOPX (HOP homeobox)
- HSPA8 (heat shock protein family A (Hsp70) member 8)
- HSPD1 (heat shock protein family D (Hsp60) member 1)
- ITM2A (integral membrane protein 2A)
- KIF20A (kinesin family member 20A)
- KIF2C (kinesin family member 2C)
- MAD2L1 (mitotic arrest deficient 2 like 1)
- MCM5 (minichromosome maintenance complex component 5)
- MELK (maternal embryonic leucine zipper kinase)
- MKI67 (marker of proliferation Ki-67)
- MT1E (metallothionein 1E)
- MTHFD2 (methylenetetrahydrofolate dehydrogenase (NADP+ dependent) 2, methenyltetrahydrofolate cyclohydrolase)
- OIP5 (Opa interacting protein 5)
- ORC6 (origin recognition complex subunit 6)
- PBK (PDZ binding kinase)
- PCLAF (PCNA clamp associated factor)
- PEA15 (proliferation and apoptosis adaptor protein 15)
- PLK1 (polo like kinase 1)
- POLE2 (DNA polymerase epsilon 2, accessory subunit)
- PRIM1 (DNA primase subunit 1)
- PSAT1 (phosphoserine aminotransferase 1)
- PSPH (phosphoserine phosphatase)
- PTTG1 (PTTG1 regulator of sister chromatid separation, securin)
- RAD51 (RAD51 recombinase)
- RBP1 (retinol binding protein 1)
- RCC1 (regulator of chromosome condensation 1)
- RFC2 (replication factor C subunit 2)
- RRM2 (ribonucleotide reductase regulatory subunit M2)
- SDC2 (syndecan 2)
- SHCBP1 (SHC binding and spindle associated 1)
- SPC25 (SPC25 component of NDC80 kinetochore complex)
- STMN1 (stathmin 1)
- SUV39H1 (SUV39H1 histone lysine methyltransferase)
- TK1 (thymidine kinase 1)
- TOP2A (DNA topoisomerase II alpha)
- TPM1 (tropomyosin 1)
- TPX2 (TPX2 microtubule nucleation factor)
- TRIP13 (thyroid hormone receptor interactor 13)
- TXNDC9 (thioredoxin domain containing 9)
